# Elimusertib hydrochloride_RKO

Organism: Homo sapiens
Source: Harmonizome dataset Tahoe Therapeutics Tahoe 100M Perturbation Atlas
Set type: drug perturbation
Association: gene-drug perturbation associations by differential expression of gene following drug perturbation
Measurement: gene expression by RNA-seq

Elimusertib hydrochloride perturbation in RKO cell line (Tahoe Therapeutics)

Increased expression (100):
- FRMD6 (FERM domain containing 6)
- HDAC9 (histone deacetylase 9)
- PABPC1 (poly(A) binding protein cytoplasmic 1)
- HNRNPA1 (heterogeneous nuclear ribonucleoprotein A1)
- PPP1R15A (protein phosphatase 1 regulatory subunit 15A)
- SAMD4A (sterile alpha motif domain containing 4A)
- ZSWIM6 (zinc finger SWIM-type containing 6)
- HERC4 (HECT and RLD domain containing E3 ubiquitin protein ligase 4)
- FLNA (filamin A)
- SP100 (SP100 nuclear body protein)
- ABL2 (ABL proto-oncogene 2, non-receptor tyrosine kinase)
- CALD1 (caldesmon 1)
- HIVEP2 (HIVEP zinc finger 2)
- SPTAN1 (spectrin alpha, non-erythrocytic 1)
- EIF2AK2 (eukaryotic translation initiation factor 2 alpha kinase 2)
- RAD51B (RAD51 paralog B)
- HSPA5 (heat shock protein family A (Hsp70) member 5)
- FNIP1 (folliculin interacting protein 1)
- HSP90B1 (heat shock protein 90 beta family member 1)
- HMGA2 (high mobility group AT-hook 2)
- CANX (calnexin)
- ALCAM (activated leukocyte cell adhesion molecule)
- MACF1 (microtubule actin crosslinking factor 1)
- PTPRG (protein tyrosine phosphatase receptor type G)
- TEAD1 (TEA domain transcription factor 1)
- INTS6 (integrator complex subunit 6)
- RNF213 (ring finger protein 213)
- SMAD3 (SMAD family member 3)
- SND1 (staphylococcal nuclease and tudor domain containing 1)
- AARS1 (alanyl-tRNA synthetase 1)
- SLC38A2 (solute carrier family 38 member 2)
- CMIP (c-Maf inducing protein)
- MCL1 (MCL1 apoptosis regulator, BCL2 family member)
- RASAL2 (RAS protein activator like 2)
- AKAP9 (A-kinase anchoring protein 9)
- EEF2 (eukaryotic translation elongation factor 2)
- ASCC3 (activating signal cointegrator 1 complex subunit 3)
- REV3L (REV3 like, DNA directed polymerase zeta catalytic subunit)
- SQSTM1 (sequestosome 1)
- GOLGB1 (golgin B1)
- LPP (LIM domain containing preferred translocation partner in lipoma)
- ADAR (adenosine deaminase RNA specific)
- IMMP2L (inner mitochondrial membrane peptidase subunit 2)
- RPS4X (ribosomal protein S4 X-linked)
- MYH9 (myosin heavy chain 9)
- TRIM14 (tripartite motif containing 14)
- SQLE (squalene epoxidase)
- SRRM2 (serine/arginine repetitive matrix 2)
- ARIH1 (ariadne RBR E3 ubiquitin protein ligase 1)
- HSPA9 (heat shock protein family A (Hsp70) member 9)
- TRIO (trio Rho guanine nucleotide exchange factor)
- UTRN (utrophin)
- PARP14 (poly(ADP-ribose) polymerase family member 14)
- FNDC3B (fibronectin type III domain containing 3B)
- SCFD1 (sec1 family domain containing 1)
- SEC31A (SEC31 homolog A, COPII component)
- UBAP2 (ubiquitin associated protein 2)
- BPTF (bromodomain PHD finger transcription factor)
- EIF4G1 (eukaryotic translation initiation factor 4 gamma 1)
- PRELID2 (PRELI domain containing 2)
- OAS3 (2'-5'-oligoadenylate synthetase 3)
- FAM120A (family with sequence similarity 120 member A)
- CUX1 (cut like homeobox 1)
- ADAMTS6 (ADAM metallopeptidase with thrombospondin type 1 motif 6)
- SLC7A11 (solute carrier family 7 member 11)
- HYOU1 (hypoxia up-regulated 1)
- CEP250 (centrosomal protein 250)
- P4HB (prolyl 4-hydroxylase subunit beta)
- RPL3 (ribosomal protein L3)
- ATF4 (activating transcription factor 4)
- ANK2 (ankyrin 2)
- ANO6 (anoctamin 6)
- CEP350 (centrosomal protein 350)
- UBN2 (ubinuclein 2)
- SLC20A2 (solute carrier family 20 member 2)
- ZNF146 (zinc finger protein 146)
- APLP2 (amyloid beta precursor like protein 2)
- NR6A1 (nuclear receptor subfamily 6 group A member 1)
- GOLGA2 (golgin A2)
- ARHGEF2 (Rho/Rac guanine nucleotide exchange factor 2)
- AEBP2 (AE binding protein 2)
- DDB2 (damage specific DNA binding protein 2)
- LRMDA (leucine rich melanocyte differentiation associated)
- NRDC (nardilysin convertase)
- PSAT1 (phosphoserine aminotransferase 1)
- PHF3 (PHD finger protein 3)
- GSE1 (Gse1 coiled-coil protein)
- LARGE1 (LARGE xylosyl- and glucuronyltransferase 1)
- CYP51A1 (cytochrome P450 family 51 subfamily A member 1)
- BRD2 (bromodomain containing 2)
- CDC42BPA (CDC42 binding protein kinase alpha)
- NCOR2 (nuclear receptor corepressor 2)
- ABTB2 (ankyrin repeat and BTB domain containing 2)
- GTPBP2 (GTP binding protein 2)
- COL27A1 (collagen type XXVII alpha 1 chain)
- EIF4B (eukaryotic translation initiation factor 4B)
- ZBTB20 (zinc finger and BTB domain containing 20)
- EXOC4 (exocyst complex component 4)
- VAV2 (vav guanine nucleotide exchange factor 2)
- DDX60 (DExD/H-box helicase 60)

Decreased expression (100):
NAV3 ITGB1 FTL ELL2 SMURF2 STC1 DLC1 MT2A RPS6 ZEB1 TXNRD1 S100A2 TPT1 ZNF438 RPLP1 C2CD2 LAMB3 MAST4 ANTXR2 RPL37A RPLP2 ACTG1 MAPKAP1 RPL35A PBX3
RPL12 PTK2 RBPJ RPS12 AGO2 RASA2 HMGA1 SERPINE1 RPS24 USP3 RPL11 ASAP1 RPS19 FRMD4A GAPDH UBR5 RPL36 RTN4 PSME4 RPS29 PSMD14 NIPBL RPL30 RPL9 RPL26
RPL7A RBM39 RPS21 RPS3 OLA1 ZNF292 SPRED2 NUP58 RPL35 PPP2R2A ATAD2 SPRY4 RPL23 NF1 WDR45B UQCRB CNOT2 ANXA5 ARHGAP22 TEX10 NAP1L1 RLF IQCJ-SCHIP1 RPL17-C18orf32 PALM2AKAP2
CAPZA1 SRPK2 MARCHF6 EIF3H RPS27A RPL34 TMEM156 PHC2 RNF19A POLR2A PTBP2 MAPK8 CACNA2D1 STK4 RPL13A RBM25 PRKDC TPD52 NAMPT RPS8 PFN1 BHLHE40 TIMP1 CDK17 ZFAND3
